Organism: Homo sapiens
Source: Enrichr library LINCS L1000 Chem Pert
Set type: genes differentially expressed after treatment with a drug or compound
Resource: https://clue.io/

Up-regulated or higher (43):
- DNMT3A (DNA methyltransferase 3 alpha)
- TLE4 (TLE family member 4, transcriptional corepressor)
- MTHFD2 (methylenetetrahydrofolate dehydrogenase (NADP+ dependent) 2, methenyltetrahydrofolate cyclohydrolase)
- LGALS8 (galectin 8)
- ENPP4 (ectonucleotide pyrophosphatase/phosphodiesterase 4)
- RFX5 (regulatory factor X5)
- DDIT4 (DNA damage inducible transcript 4)
- TRIM22 (tripartite motif containing 22)
- SERPINB4 (serpin family B member 4)
- PELI2 (pellino E3 ubiquitin protein ligase family member 2)
- TRIM2 (tripartite motif containing 2)
- CSGALNACT1 (chondroitin sulfate N-acetylgalactosaminyltransferase 1)
- SLC75A1 (solute carrier family 75 member 1)
- SEL1L3 (SEL1L family member 3)
- ABCG1 (ATP binding cassette subfamily G member 1)
- VDAC1 (voltage dependent anion channel 1)
- CD44 (CD44 molecule (IN blood group))
- PLCB1 (phospholipase C beta 1)
- CDKN1A (cyclin dependent kinase inhibitor 1A)
- SERPINB1 (serpin family B member 1)
- NEBL (nebulette)
- IFI27 (interferon alpha inducible protein 27)
- LRP10 (LDL receptor related protein 10)
- CELF2 (CUGBP Elav-like family member 2)
- RELB (RELB proto-oncogene, NF-kB subunit)
- CCDC92 (coiled-coil domain containing 92)
- SMYD3 (SET and MYND domain containing 3)
- GALC (galactosylceramidase)
- NEFL (neurofilament light chain)
- CUX1 (cut like homeobox 1)
- ATP8A1 (ATPase phospholipid transporting 8A1)
- NNMT (nicotinamide N-methyltransferase)
- LY6D (lymphocyte antigen 6 family member D)
- ASNS (asparagine synthetase (glutamine-hydrolyzing))
- TIMM22 (translocase of inner mitochondrial membrane 22)
- SLC7A1 (solute carrier family 7 member 1)
- EML3 (EMAP like 3)
- TCN1 (transcobalamin 1)
- MSRB2 (methionine sulfoxide reductase B2)
- DDX3Y (DEAD-box helicase 3 Y-linked)
- SERPINB9 (serpin family B member 9)
- CD55 (CD55 molecule (Cromer blood group))
- PHGDH (phosphoglycerate dehydrogenase)

Down-regulated or lower (41):
CD36, SCD, EPAS1, HMGCS2, KRT19, HACD3, VTCN1, MSH6, SFRP1, RGS5, MYCBP, CHI3L1, SPON1, IGFBP5, TM9SF3, SEMA3C, CETN2, SRD5A1, TCTN1, EPCAM, DHRS2, NR2F1, JCHAIN, TENT4A, TOB1,
IGKC, TFRC, CDH1, GBP1, MRPL19, IGKV1-5, IGHM, GJA1, TUBB2A, HELLS, AZGP1, SAT1, CXCL9, IGL, MELK, SORBS3

Gene list: LJP008 HEPG2 24H-MK-1775-0.12
